CPC014 A549 24H-ei-247-10.0
Homo sapiens, Enrichr library LINCS L1000 Chem Pert

Set type: genes differentially expressed after treatment with a drug or compound
Resource: https://clue.io/

Up-regulated or higher (96):
- PRNP (prion protein (Kanno blood group))
- HINT1 (histidine triad nucleotide binding protein 1)
- ZNF93 (zinc finger protein 93)
- ZP2 (zona pellucida glycoprotein 2)
- PIP4K2A (phosphatidylinositol-5-phosphate 4-kinase type 2 alpha)
- ALG12 (ALG12 alpha-1,6-mannosyltransferase)
- NRXN2 (neurexin 2)
- KIF18B (kinesin family member 18B)
- LMO4 (LIM domain only 4)
- PRR14 (proline rich 14)
- DNAJC24 (DnaJ heat shock protein family (Hsp40) member C24)
- PPIA (peptidylprolyl isomerase A)
- CEP164 (centrosomal protein 164)
- PIP (prolactin induced protein)
- BLTP2 (bridge-like lipid transfer protein family member 2)
- PAX8 (paired box 8)
- PKLR (pyruvate kinase L/R)
- CD40 (CD40 molecule)
- TALDO1 (transaldolase 1)
- LOXL1 (lysyl oxidase like 1)
- HLCS (holocarboxylase synthetase)
- TBX10 (T-box transcription factor 10)
- ZPBP (zona pellucida binding protein)
- DMWD (DM1 locus, WD repeat containing)
- PDE4DIP (phosphodiesterase 4D interacting protein)
- HTR3A (5-hydroxytryptamine receptor 3A)
- ZNRF4 (zinc and ring finger 4)
- CLU (clusterin)
- SYNRG (synergin gamma)
- KCNMA1 (potassium calcium-activated channel subfamily M alpha 1)
- KRT19P2 (keratin 19 pseudogene 2)
- CYP51A1 (cytochrome P450 family 51 subfamily A member 1)
- GABRP (gamma-aminobutyric acid type A receptor subunit pi)
- LIG3 (DNA ligase 3)
- ARID4B (AT-rich interaction domain 4B)
- ZNF329 (zinc finger protein 329)
- ABAT (4-aminobutyrate aminotransferase)
- ZNF84 (zinc finger protein 84)
- GUF1 (GTP binding elongation factor GUF1)
- PCCB (propionyl-CoA carboxylase subunit beta)
- TMEM63A (transmembrane protein 63A)
- TFEB (transcription factor EB)
- BTF3P11 (basic transcription factor 3 pseudogene 11)
- IGF1R (insulin like growth factor 1 receptor)
- PHGDH (phosphoglycerate dehydrogenase)
- EPS15 (epidermal growth factor receptor pathway substrate 15)
- TAPBPL (TAP binding protein like)
- TNFAIP8 (TNF alpha induced protein 8)
- YME1L1 (YME1 like 1 ATPase)
- DDB2 (damage specific DNA binding protein 2)
- CYP2A7P1 (cytochrome P450 family 2 subfamily A member 7 pseudogene 1)
- MELK (maternal embryonic leucine zipper kinase)
- PPP1CA (protein phosphatase 1 catalytic subunit alpha)
- ARHGAP35 (Rho GTPase activating protein 35)
- ADAMTS8 (ADAM metallopeptidase with thrombospondin type 1 motif 8)
- ZKSCAN4 (zinc finger with KRAB and SCAN domains 4)
- PIGF (phosphatidylinositol glycan anchor biosynthesis class F)
- HK1 (hexokinase 1)
- CCNF (cyclin F)
- ITIH4 (inter-alpha-trypsin inhibitor heavy chain 4)
- ZYX (zyxin)
- ACSF2 (acyl-CoA synthetase family member 2)
- EHD2 (EH domain containing 2)
- BMP10 (bone morphogenetic protein 10)
- PCMT1 (protein-L-isoaspartate (D-aspartate) O-methyltransferase)
- ZZEF1 (zinc finger ZZ-type and EF-hand domain containing 1)
- INF2 (inverted formin 2)
- BNIP1 (BCL2 interacting protein 1)
- TBL1Y (transducin beta like 1 Y-linked)
- FSTL3 (follistatin like 3)
- UBR7 (ubiquitin protein ligase E3 component n-recognin 7)
- GSAP (gamma-secretase activating protein)
- DTL (denticleless E3 ubiquitin protein ligase adapter)
- PPFIBP2 (PPFIB scaffold protein 2)
- CDC45 (cell division cycle 45)
- ATP2B1 (ATPase plasma membrane Ca2+ transporting 1)
- OLFML2B (olfactomedin like 2B)
- EN1 (engrailed homeobox 1)
- ZSCAN12 (zinc finger and SCAN domain containing 12)
- CWH43 (cell wall biogenesis 43 C-terminal homolog)
- ZNHIT1 (zinc finger HIT-type containing 1)
- CALD1 (caldesmon 1)
- TNFRSF25 (TNF receptor superfamily member 25)
- TANC2 (tetratricopeptide repeat, ankyrin repeat and coiled-coil containing 2)
- RBPMS (RNA binding protein, mRNA processing factor)
- CCP110 (centriolar coiled-coil protein 110)
- PPP1R17 (protein phosphatase 1 regulatory subunit 17)
- CASC3 (CASC3 exon junction complex subunit)
- HMGA2 (high mobility group AT-hook 2)
- ABCA1 (ATP binding cassette subfamily A member 1)
- C3orf52 (chromosome 3 open reading frame 52)
- ZNF839 (zinc finger protein 839)
- IGHM (immunoglobulin heavy constant mu)
- POLR1HASP (POLR1H antisense, pseudogene)
- P4HTM (prolyl 4-hydroxylase, transmembrane)
- ZRSR2 (zinc finger CCCH-type, RNA binding motif and serine/arginine rich 2)

Down-regulated or lower (142):
AAK1, ABCA5, ACTL8, ADAMTS9, ADGRB3, ADM, ALAD, ALDH9A1, ALDOA, ALG8, ALMS1, ALPG, APEH, APMAP, APOC4, APOD, APOF, ARG2, ARHGAP35, ARMH3, ARNT2, ARRB2, ASH1L, ASPH, ATF4,
ATP2A3, ATP2C1, ATP6V1D, ATRX, ATXN7L1, AURKA, B4GALT3, BBS4, BCAT2, BCLAF1, BID, BIRC2, BRCA2, BTC, BTF3, CACNA1I, CALM1, CARMIL1, CASKIN2, CASP2, CCL5, CD209, CD7, CD8B, CDC14B,
CDCP1, CDT1, CEP135, CHCHD7, CIAO3, CLDN14, CLEC1B, CNOT3, CNOT8, COASY, CPNE3, CPNE6, CTSS, CYP2D6, DEGS1, DENR, DIAPH2-AS1, DIDO1, DNAH3, DNAJC4, DNTTIP2, DSG2, DSP, DUSP3, DUSP7,
EHD1, EHMT1, EIF4B, ELK4, EMX1, ENPP1, EPHB2, EPS8, ESRRA, ESS2, FAM120A, GABRA4, GFI1B, GGA1, GINS2, GJB3, GJB5, GLP2R, GM2A, GPR176, GPRASP3, GTF2E2, GTF2H3, GUK1, HADHB,
HEMK1, HLA-DRA, HOXA5, HROB, IKBKE, IL17RC, ITGB1BP2, ITGB2, KIAA0753, KIFBP, LHX2, MFNG, NALF2, NPBWR2, NRCAM, NUP93, PGM1, PIGB, PIK3C2B, PLA2G4A, PLOD3, PLXND1, PMP22, PROS1, RAB27A,
RALGDS, RGS10, RPS6KA1, SCAND1, SKP1, SPP1, STAT5B, STX1A, TARBP1, TCAF1, TENT4A, TMEM230, UBE2J1, UTP25, WDR83OS, WWC2, ZNF148
